# CPC013 HT29 6H-s1107-10.0

Organism: Homo sapiens
Source: Enrichr library LINCS L1000 Chem Pert
Set type: genes differentially expressed after treatment with a drug or compound
Resource: https://clue.io/

Up-regulated or higher (20):
ABCA5, APMAP, APPBP2, ASMTL, ASPH, AURKB, BNIP3, C1QA, CCND2, CDC14B, CEP135, DSG2, ENPP1, HLA-DRA, NPAS2, PHGDH, TAF6, TCERG1, TMEM230, XPNPEP1

Down-regulated or lower (15):
- AURKA (aurora kinase A)
- BEX4 (brain expressed X-linked 4)
- CEP290 (centrosomal protein 290)
- COPZ1 (coat protein complex I subunit zeta 1)
- CTTN (cortactin)
- DLEC1 (DLEC1 cilia and flagella associated protein)
- ITGA2B (integrin subunit alpha 2b)
- LHFPL6 (LHFPL tetraspan subfamily member 6)
- NOS3 (nitric oxide synthase 3)
- NR4A3 (nuclear receptor subfamily 4 group A member 3)
- PCM1 (pericentriolar material 1)
- PPP1R7 (protein phosphatase 1 regulatory subunit 7)
- PTK2B (protein tyrosine kinase 2 beta)
- SMNDC1 (survival motor neuron domain containing 1)
- TRAM2 (translocation associated membrane protein 2)
